# CPC004 HCC515 6H-sappanone a trimethyl ether-10.0

Organism: Homo sapiens
Source: Enrichr library LINCS L1000 Chem Pert
Set type: genes differentially expressed after treatment with a drug or compound
Resource: https://clue.io/

Up-regulated or higher (71):
AKAP9 AKIRIN2-AS1 AKR1A1 ALDOB ANKRD12 ARHGAP12 ART3 ATF2 BNC2 CACFD1 CASKIN2 CD40 CD81 CEP97 CGGBP1 CHD3 CLDN7 CLN3 CNNM3 DCTN5 DIAPH2-AS1 DICER1 EHD1 EI24 EP300
ERAP1 ERGIC3 FN1 GCAT GNRHR HDGFL3 HFE HSP90B1 HSPH1 IGHM INSL4 INVS ITGB3 ITGB4 MELK MIF MTHFD2 NFKBIA NOX1 NPM1 NRG1 PHGDH POLD4 PSMB5 PTGES
PTK2B PTMA RAD50 RAD9A RNF34 SYNGR3 TAF1A TLE6 TRPM3 ZNF586 ZNF593 ZNF821 ZNF83 ZNF862 ZSCAN18 ZSCAN2 ZSCAN5A ZSWIM1 ZWILCH ZWINT ZXDB

Down-regulated or lower (35):
CREBZF, CREBBP, ENTREP3, EIF3M, OXA1L, ADH5, BPIFA1, OR2W1, SMYD3, ZNF443, AP3D1, GRIK1, RETREG2, COL4A3, C6orf62, GMDS, GDI2, ABCD3, CPSF7, CYP3A43, ACSBG1, DGCR6L, P2RY2, GRM5, MAU2,
NUP93, AMDHD2, DHRS9, ARHGAP35, C1orf35, CCL8, KLHL27, HNRNPL, NPRL3, WASF3
